Organism: Homo sapiens
Source: Enrichr library LINCS L1000 Chem Pert
Set type: genes differentially expressed after treatment with a drug or compound
Resource: https://clue.io/

Up-regulated or higher (58):
- IL15 (interleukin 15)
- ADRA1A (adrenoceptor alpha 1A)
- ASMT (acetylserotonin O-methyltransferase)
- ABCC5 (ATP binding cassette subfamily C member 5)
- EP300 (EP300 lysine acetyltransferase)
- BHLHE40 (basic helix-loop-helix family member e40)
- AURKA (aurora kinase A)
- ACAA2 (acetyl-CoA acyltransferase 2)
- CD59 (CD59 molecule (CD59 blood group))
- CGGBP1 (CGG triplet repeat binding protein 1)
- OPLAH (5-oxoprolinase, ATP-hydrolysing)
- GRID2 (glutamate ionotropic receptor delta type subunit 2)
- AKR1C1 (aldo-keto reductase family 1 member C1)
- KANSL1L (KAT8 regulatory NSL complex subunit 1 like)
- PTK2B (protein tyrosine kinase 2 beta)
- BTF3P11 (basic transcription factor 3 pseudogene 11)
- CDHR1 (cadherin related family member 1)
- CNOT3 (CCR4-NOT transcription complex subunit 3)
- SYNGR3 (synaptogyrin 3)
- ASGR1 (asialoglycoprotein receptor 1)
- C11orf71 (chromosome 11 open reading frame 71)
- CLN3 (CLN3 lysosomal/endosomal transmembrane protein, battenin)
- DYRK1B (dual specificity tyrosine phosphorylation regulated kinase 1B)
- NPBWR2 (neuropeptides B and W receptor 2)
- LDB3 (LIM domain binding 3)
- PMP22 (peripheral myelin protein 22)
- ADCY2 (adenylate cyclase 2)
- APBB2 (amyloid beta precursor protein binding family B member 2)
- ZNF329 (zinc finger protein 329)
- ABAT (4-aminobutyrate aminotransferase)
- POLD4 (DNA polymerase delta 4, accessory subunit)
- CTSE (cathepsin E)
- IPO9 (importin 9)
- COMMD8 (COMM domain containing 8)
- ASRGL1 (asparaginase and isoaspartyl peptidase 1)
- ANKRD12 (ankyrin repeat domain 12)
- CA4 (carbonic anhydrase 4)
- DVL1 (dishevelled segment polarity protein 1)
- CDC42EP4 (CDC42 effector protein 4)
- ERLIN1 (ER lipid raft associated 1)
- TRAPPC13 (trafficking protein particle complex subunit 13)
- COPZ1 (coat protein complex I subunit zeta 1)
- HMBS (hydroxymethylbilane synthase)
- RAB11B (RAB11B, member RAS oncogene family)
- ERGIC3 (ERGIC and golgi 3)
- AOX1 (aldehyde oxidase 1)
- PIGH (phosphatidylinositol glycan anchor biosynthesis class H)
- CYP2R1 (cytochrome P450 family 2 subfamily R member 1)
- CEP97 (centrosomal protein 97)
- COL4A3 (collagen type IV alpha 3 chain)
- BBX (BBX high mobility group box domain containing)
- ALDOB (aldolase, fructose-bisphosphate B)
- BCL6 (BCL6 transcription repressor)
- EPS8 (EGFR pathway substrate 8, signaling adaptor)
- MELK (maternal embryonic leucine zipper kinase)
- CD81 (CD81 molecule)
- CNOT8 (CCR4-NOT transcription complex subunit 8)
- GJA5 (gap junction protein alpha 5)

Down-regulated or lower (25):
GRB10 FAH ENPP1 CYP3A43 ARHGEF6 OGDH CALU CDC14B KAT8 DHRS12 NOP14-AS1 ACSF2 CBX1 AMPD2 NALF2 CACNA1I IGF1R AAK1 PTPRC OTOF EFHD1 GHRHR LLPH ADAMTS7 CDK16

Gene set: CPC006 SW620 6H-mln4924-11.1
